Organism: Homo sapiens
Source: Enrichr library LINCS L1000 Chem Pert
Set type: genes differentially expressed after treatment with a drug or compound
Resource: https://clue.io/

Up-regulated or higher (74):
AASS, ARSD, ATXN2L, CAPN10, CEP76, CFAP68, CLN8, CUL4B, CYLD, DCAF11, DDX31, DKFZP434A062, DNASE1L2, DOCK6, DTNB, DTX2, EPS8, FAH, FOXM1, HMOX1, HTR5A, HUNK, HUS1, IFNGR1, IL12A,
IPO7, IQCH, IQSEC3, ITGA2B, ITGB3, ITGB5, ITPK1, KAT8, KAZALD1, KAZN, KIRREL1, KLHL26, MAP7, NALF2, NOX4, NPBWR2, NQO2, NR0B1, NR0B2, NR2F6, NR4A3, NTRK2, OGT, OR10J1, PCNA,
PMP22, PMPCA, PNLIPRP2, PRAMEF11, PRKCI, PSG1, PWP1, RARB, RFC2, SKIC2, SLC29A1, ST3GAL6, TAPBPL, TAX1BP1, TBC1D1, TCP10L, TCTN1, TDRD3, TJAP1, TSKU, YRDC, ZBTB24, ZNF148, ZNF329

Down-regulated or lower (38):
ABHD5, ACTG1, ADCY2, ADGRB1, AKR1C1, ARFRP1, ARHGAP25, ARHGAP35, ARID1A, ARPP19, ASAH1, ASIC2, ASMT, ATXN7L1, BAHD1, BCL2, C6orf62, CHD9, CPNE6, CYP3A43, DNAH3, DOT1L, DYNLL1, ELK1, FOXJ3,
FXR1, GPATCH8, GRID2, H4C4, ICMT, IFNA2, NMT1, OPLAH, PLK1, RAB11FIP2, SESN1, VCAN, ZNF10

Gene list: CPC010 HEPG2 6H-stock2s-69948-10.0
